Prestwick-682-2164
Homo sapiens, Harmonizome dataset CMAP Signatures of Differentially Expressed Genes for Small Molecules

Set type: small molecule perturbation
Association: gene-small molecule associations by differential expression of gene following small molecule perturbation
Measurement: gene expression by microarray

Increased expression (100):
- ACOX1 (acyl-CoA oxidase 1)
- AGGF1 (angiogenic factor with G-patch and FHA domains 1)
- AMBRA1 (autophagy and beclin 1 regulator 1)
- APLP2 (amyloid beta precursor like protein 2)
- BCKDHB (branched chain keto acid dehydrogenase E1 subunit beta)
- C2CD2L (C2CD2 like)
- C3orf18 (chromosome 3 open reading frame 18)
- CAMSAP2 (calmodulin regulated spectrin associated protein family member 2)
- CCN1 (cellular communication network factor 1)
- CDH6 (cadherin 6)
- CFAP45 (cilia and flagella associated protein 45)
- CLGN (calmegin)
- CLIC5 (CLIC family member 5)
- CNOT4 (CCR4-NOT transcription complex subunit 4)
- CPNE7 (copine 7)
- CRABP2 (cellular retinoic acid binding protein 2)
- CREM (cAMP responsive element modulator)
- CRY2 (cryptochrome circadian regulator 2)
- DDAH2 (DDAH family member 2, ADMA-independent)
- DDR1-DT (DDR1 divergent transcript)
- DHRS7 (dehydrogenase/reductase 7)
- DMWD (DM1 locus, WD repeat containing)
- DTNA (dystrobrevin alpha)
- DUSP4 (dual specificity phosphatase 4)
- EFNA4 (ephrin A4)
- EFR3B (EFR3 homolog B)
- EIF1 (eukaryotic translation initiation factor 1)
- ELAC1 (elaC ribonuclease Z 1)
- EML2 (EMAP like 2)
- EXOC7 (exocyst complex component 7)
- EXOSC2 (exosome component 2)
- EZH1 (enhancer of zeste 1 polycomb repressive complex 2 subunit)
- FAM168A (family with sequence similarity 168 member A)
- FLOT1 (flotillin 1)
- FLRT1 (fibronectin leucine rich transmembrane protein 1)
- FOSL2 (FOS like 2, AP-1 transcription factor subunit)
- GNAO1 (G protein subunit alpha o1)
- GRIK5 (glutamate ionotropic receptor kainate type subunit 5)
- GSTT4 (glutathione S-transferase theta 4)
- GTPBP3 (GTP binding protein 3, mitochondrial)
- HECW1 (HECT, C2 and WW domain containing E3 ubiquitin protein ligase 1)
- HFE (homeostatic iron regulator)
- IFI6 (interferon alpha inducible protein 6)
- IFIT1 (interferon induced protein with tetratricopeptide repeats 1)
- IL5RA (interleukin 5 receptor subunit alpha)
- IQCK (IQ motif containing K)
- KAT2A (lysine acetyltransferase 2A)
- KRAS (KRas proto-oncogene, GTPase)
- KRIT1 (KRIT1 ankyrin repeat containing)
- LENEP (lens epithelial protein)
- LHPP (phospholysine phosphohistidine inorganic pyrophosphate phosphatase)
- LMAN1 (lectin, mannose binding 1)
- MAP3K8 (mitogen-activated protein kinase kinase kinase 8)
- MAP4 (microtubule associated protein 4)
- MBNL1 (muscleblind like splicing regulator 1)
- MBNL2 (muscleblind like splicing regulator 2)
- MED25 (mediator complex subunit 25)
- MFAP3 (microfibril associated protein 3)
- MLN (motilin)
- MOXD1 (monooxygenase DBH like 1)
- MTARC1 (mitochondrial amidoxime reducing component 1)
- N4BP2L2-IT2 (N4BPL2 intronic transcript 2)
- NBPF10 (NBPF member 10)
- NEK9 (NIMA related kinase 9)
- NIPAL2 (NIPA like domain containing 2)
- NPAS3 (neuronal PAS domain protein 3)
- NPC1 (NPC intracellular cholesterol transporter 1)
- NR2F1 (nuclear receptor subfamily 2 group F member 1)
- NUCB1 (nucleobindin 1)
- NUMA1 (nuclear mitotic apparatus protein 1)
- OR2H2 (olfactory receptor family 2 subfamily H member 2)
- ORAI2 (ORAI calcium release-activated calcium modulator 2)
- PLCB1 (phospholipase C beta 1)
- PRELID3A (PRELI domain containing 3A)
- PRKAR2A (protein kinase cAMP-dependent type II regulatory subunit alpha)
- PSMF1 (proteasome inhibitor subunit 1)
- PTGER4 (prostaglandin E receptor 4)
- PTPA (protein phosphatase 2 phosphatase activator)
- PTPRN2 (protein tyrosine phosphatase receptor type N2)
- R3HDM1 (R3H domain containing 1)
- RAD52 (RAD52 DNA repair protein)
- REC8 (REC8 meiotic cohesin complex component)
- SGK2 (serum/glucocorticoid regulated kinase 2)
- SIL1 (SIL1 nucleotide exchange factor)
- SIPA1L3 (signal induced proliferation associated 1 like 3)
- SIT1 (signaling threshold regulating transmembrane adaptor 1)
- SLC16A4 (solute carrier family 16 member 4)
- SOCS6 (suppressor of cytokine signaling 6)
- SPTLC2 (serine palmitoyltransferase long chain base subunit 2)
- SRF (serum response factor)
- STS (steroid sulfatase)
- TAF6L (TATA-box binding protein associated factor 6 like)
- TAPT1 (transmembrane anterior posterior transformation 1)
- TSC22D3 (TSC22 domain family member 3)
- UBE2I (ubiquitin conjugating enzyme E2 I)
- XIAP (X-linked inhibitor of apoptosis)
- ZBTB20 (zinc finger and BTB domain containing 20)
- ZMAT5 (zinc finger matrin-type 5)
- ZNF510 (zinc finger protein 510)
- ZNF696 (zinc finger protein 696)

Decreased expression (97):
A1CF, ACOX2, ASTE1, ATAT1, ATP8B2, BMERB1, C6orf47, CA11, CAPN5, CD34, CDA, CDKN1A, CIDEC, CYP17A1, DGCR11, DGKG, DOC2A, EMILIN2, EPHA4, EPHB6, EXOSC1, F5, FAM204A, FEZ1, FKBP5,
FMOD, GARRE1, GIT1, GJA1, GLI3, GSTA3, GSTT1, HAAO, HDAC7, HNRNPA3P1, HSPA1L, HYAL2, IFIT2, IFT70A, IMPDH1, KCNMB1, KCNMB4, KIF20A, LATS1, LHFPL2, LIMD2, LIME1, LINC03124, LRP3, LRP5,
LZTS3, MAPKBP1, MEGF8, MRPS18C, NECAB3, NOD2, OR7E47P, PDLIM2, PIPOX, PLD2, PODNL1, PRSS12, RABL6, RETN, RHBDF2, RNF19A, RNF39, RPL13P5, SCAMP4, SLC12A7, SLC9A1, SOCS7, SOX12, SPATA1, SPINT1,
STARD3, STEAP1, STIM1, SULT1B1, TAF15, TEC, TFF2, THRAP3, TIMP2, TLR8, TPM3, TRAF2, TREM2, TRPV1, TUBA4B, UBE2NL, WASF3, WDR4, ZFHX2, ZIM2, ZNF345, ZSCAN31
